Organism: Rattus norvegicus
Source: Enrichr library TG GATES 2020
Set type: genes differentially expressed in rat or human cells and tissues after a compound
Resource: https://toxico.nibiohn.go.jp/english/

Genes (866):
Sec23b, Nos3, Itga7, Slc25a32, Fchsd2, Syncrip, Lims2, Prkar2a, Pgrmc2, Fam124a, Aox1, Rab30, Dixdc1, Fam222a, Dcaf13, Hdac11, Hectd1, Prkd3, Vcl, Shisa3, Sox17, Ell2, Thg1l, U2af1, Anapc2,
Frmd6, Cpap, Siglecf, Arrdc4, Aco2, Polg2, Naga, Bmp5, Fabp5, Chka, Umps, Timp1, Alas2, Flna, Tdo2, Pdhb, Coq10b, Pabpn1, Tacc2, Zfp933, Adm, Hsdl2, Gbp2, Junb, Prickle1,
Anks4b, Arhgap25, Nfat5, Olfml2b, Ube2g2, Asl, Limk2, Gkap1, Actg1, Hacd3, Meis1, Slc16a6, Nat8, Galm, Polr1a, Pla2r1, Nrn1, Dapk2, Apbb2, Inpp5f, Hlcs, Arap1, Rtn4rl1, Mtx3, Larp1,
Mvd, Abhd5, Itpr1, Sdr39u1, Plpbp, Ugt2b34, Irak1bp1, Senp7, Igfbp1, Tcf7l2, Lpin1, Fam117a, Srgap2, Hey1, Adamts7, Afap1l1, RT1-Ba, Rrp12, Eif1a, Rt1-ec2, Preb, Cdk2ap2, Slc17a3, Slc34a2, Hcfc2,
Tasp1, Slc17a2, Ppp1r21, Arhgap6, Zbtb8a, Fhl1, Sh3pxd2b, Depdc7, Ccnyl1, Chchd7, Hccs, Polr1f, Sfxn5, Ccn3, LOC100912031, Cldn25, Zfp608, Adcy6, Coq10a, Cars1, RGD1559600, Sds, Chpt1, Cgn, Cct8,
Adamts1, Osgin1, Azin1, Lenep, Myo18a, Unc5b, Rnf141, Ppcs, Antxr2, Lcp1, Smc6, Coa7, Tent5a, Rabep1, Bco1, Psph, Prelid3b, Adh4, LOC102546432, Zfp213, Rbm48, Spata13, Nectin2, Cyp17a1, Ppm1l,
Alpl, Tuba4a, Il15, Prxl2c, Mpdz, Aqp1, Rab3gap1, Gucy1b1, Btg2, Ptdss2, Gar1, Tmem106b, Tceal1, Slc49a4, Tcf7l1, Rab40b, Myc, Tmtc1, Spsb1, Eef2k, Khnyn, Rsrp1, Hck, Cyp26b1, Msmo1,
Brd10, Kif16b, Atad3a, Cxcl1, Mest, Nedd9, Fndc3b, Snx24, Utp25, Serpinb9, Nip7, Brix1, Slc8a1, Calcrl, Timm17a, C4h2orf68, Nfe2, Ier2, Wdr43, Spon2, Kcnj8, Ctsl, Rem2, Alox15, Slc22a4,
Higd1a, Unc5cl, Slc25a15, Oaf, Taf4b, Hdc, Ndc1, Ugdh, Timm9, Pcsk6, Bnip3, Rhd, Dph5, Abhd13, Spata2L, Papola, Slc7a7, Fzr1, Atrx, Madd, Dock10, Tagln, Tent2, Ablim1, Vipr1,
Tifab, Pxylp1, Atl2, Dlg3, Plekha4, Zfp207, S100a8, Timm10, Fmo3, Nat10, Agl, Fabp7, Hmgcs1, Fastkd2, Clec4a3, Slc25a44, Nkiras1, Ube2b, Tars3, Plxna2, Irf1, Crybg2, Abtb3, LOC102550824, Cflar,
Trappc10, Aldh1b1, Nol8, Ptgs1, Hspa1a, Slfn3, Pklr, Gpatch4, Mat1a, Sack1h, Nop56, Ctps1, Sdc4, Tmem86a, Ifgga2l1, Il1b, Lonp2, Rfx3, Pcmt1, Mtss1, Bpgm, Trim36, Klf2, Nat8f4, Rassf4,
Rprd1a, Fcgr3a, Pla2g12a, Lyst, Ppp1r3d, Galnt11, Zranb2, Ccnl2, Ogt, Cks1b, Nr1i3, Evi5, Ppp2r2b, Fam171a1, Trak2, Ston2, Lilra5, Bmp2k, Cmpk2, Atp2b2, Rnd3, Igf2bp3, Gsap, Amacr, Gpcpd1,
Cep164, Foxh1, Eif4ebp3, Rbp7, Osgin2, Ppp2ca, Slc25a29, Dmxl1, Slc29a1, Nudt13, Apobec1, Pde7a, Zswim7, Spink1, Cc2d2a, Nol12, Zmynd8, Eif4e3, Eny2, Nus1, Proser2, C7h19orf25, Igll2, Tut4, Cry1,
Rrp1b, Gucd1, Lyz2, Ldlrad4, Spg21, Csgalnact2, Psmb9, Snx11, Atf4, LOC100910973, Palm2akap2, Tinagl1, Cpa3, Srxn1, Zeb2, Mettl13, Tmem38b, Ldb2, Rnmt, Timm8a1, Adra1b, Sgpl1, Sox6, Bcdin3d, Cyp51,
Prr3, Glt8d1, LOC102546992, Gemin4, Cep70, Lgals8, Hsd17b7, Arhgap42, Fmo2, Nmnat3, Klf6, Igtp, Ppm1b, C5h1orf210, Nudt4, Parp9, Msh3, Adap2, Gucy1b2, Slco2a1, Ahsp, Tppp, Aass, Nap1l3, Epas1,
Ppp2r2d, Pth1r, Wasf1, Egr1, Odc1, Upf2, Shld2, Sltm, Tgfb2, Shf, Aifm2, Nfib, Tpm4, Rapgef4, Lrrc4c, Eif1ad, Ddhd1, Rchy1, Stx2, Dnaaf9, P2ry1, Lysmd2, Caprin2, Epb41, Cdc25b,
Nr1i2, Ackr3, Fads1, Jchain, Gclc, Mrps33, Idh3a, Cpt1a, Serinc5, Fads2, Plekha5, Ro60, Sri, Clec4a1, Asph, Tom1l2, Pdzrn3, Acaca, Actc1, Cipc, Rdx, Wnt2, Psat1, Tardbp, Gzma,
Lum, Omd, Apol7a, Il6r, Podxl, Syne1, Polr1e, Atrn, C1h19orf12, Aimp2, Cbx1, Prkcb, Abcg2, Galnt4, Stambpl1, Thbd, Rbm26, Ifit2, Steap3, Dus4l, Jam2, Scpep1, Chmp1b, Dffa, Pptc7,
Samd9l2, Nmrk1, Tsr1, S1pr3, Myo1e, Arhgef37, Wasl, Ttpal, Zfhx3, Mars1, Mrps2, Ext1, Wipf1, Exoc3l2, Grk5, Acer2, Otud6b, Plekhb1, Abcc2, Pdk2, Cndp1, Tomm20, Ssbp3, Mfsd2a, Myo5c,
Tlcd4, Fcgr1a, Sptbn2, Ugcg, Fahd1, Insig1, Mark1, Prkaa1, Fdft1, Lrp3, Rbm5, Rtp3, C5l1, Cln5, Myorg, Evi2b, Bcap29, Fzd1, Paox, Purg, Akap8l, Rps6ka5, Cyp3a9, Chodl, Nsdhl,
Aspg, Nostrin, Pld1, Slc41a3, Trmt6, Hes6, Ankrd9, Sys1, Edem1, Onecut2, Trim5, Phaf1, Tprn, Zbtb4, Snx16, Igfbp3, Slc46a3, Ldhb, Cbll1, Mrpl47, Mdh1, Parp14, Arhgef19, LOC100911030, Gja4,
Ppp1r3b, Ncdn, Heatr1, C11h21orf91, Dhcr7, Chlsn, Slc19a2, Gprasp2, Ptger3, Rufy3, Baiap2, Dnajb9, Stat1, Mtmr7, Slc43a1, Acss2, Ralgps2, Gjd3, Bcl6b, Col13a1, Eif4ebp1, Gpr146, Rraga, Gtpbp4, Ndst1,
Irak3, Marveld1, Rapgef5, Slc22a23, Cxcl12, Faxdc2, Cdkn1a, Heg1, Igsf6, Fbxl6, Fh, Slc6a9, Trim65, Ypel5, Lgals9, Mt2, Helz2, Fbxo46, LOC102554026, Poglut3, Adgre1, Dhrs3, Tnfrsf12a, Sav1, Klhl7,
Osbpl11, Rbpms, Ablim3, Fkbp5, Chac2, Rcbtb2, PRSS43, Sox4, Apex1, Tgfb3, Pip4p2, Mgat2, Klf10, Lrat, Lin7a, Il1rn, Slx1b, Coa5, Clec2d2l2, Acat2, Agtr1a, Mapkapk2, Phldb2, Ppfibp2, Dnajc12,
Trmt61a, Ifi35, Deptor, Hnf1a, Retreg1, Ppif, Prune2, Utp15, Zc3h14, Gpam, Tc2n, Aen, LOC100912167, Cdc37l1, Otub2, Khdrbs3, Hhex, Aacs, Pcdh20, Plekha8, Flad1, Abcg8, Prr5, Ppan, Ecpas,
S100pbp, Gcnt2, Ccnd2, Gucy1a1, Ptprr, Nek6, Tmcc2, Pa2g4, Sgsm2, Timp3, Rb1, Aldh1a3, Them4, Phlda3, Ndufaf4, Ddx17, Igip, Il1r1, Mrps31, Igsf10, Klf4, Hpgds, Ciapin1, Ube2h, Hyal2,
Fdps, Gadd45g, TRIM34B, Eva1a, Zfp955a, Ddhd2, IRGM1, Cyp2u1, Abhd10, Mcts2, Shq1, Filip1l, Reps2, Pno1, Gucy2c, Wdr3, Slc13a4, Ramp2, Pola1, Sowahc, Kank2, Itga6, Nolc1, Tnk2, St3gal1,
Lpar6, Acbd4, Tbrg4, Nifk, Abcg5, Ttc7b, Tubb2a, Pfkfb1, Ilf3, Nnmt, Zfp467, Hdhd3, Pak1ip1, Sqle, Hnrnpdl, Minpp1, C1h19orf48, Lmcd1, Pcsk9, Psmb8, Ltv1, Klf13, Pamr1, Rpf2, Sptan1,
Ccdc86, Ankrd44, Clec4a2, Pdcd4, Slc7a5, C1h11orf24, Plcxd2, Eola1, C10h17orf58, Nrp1, Ptprc, Gprc5c, Slc9a6, Crem, Lbhd2, Get4, Add3, Gclm, Nkg7, Shank2, Nck2, Nrip1, Insig2, Mmp16, Apbb3,
Gmps, Lamc1, Pip4k2a, Mtfmt, Itgal, Bmf, Ackr4, Rnasel, Inhba, Irgm2, Lzts3, Ibtk, Tafa2, Adh1c, Paqr7, Aldoa, Abcc4, Xpo4, Pgpep1, Ntmt1, Anxa3, Idi1, Tfrc, Swsap1, Dtnb,
Gys2, Spsb4, Atxn7l1, Prmt7, Cinp, Zfp770, Adam17, Sdsl, Rrs1, Ier3, Gpd1l, Tnfaip8l1, Id1, Ccne1, Palmd, Nr3c1, Tbc1d31, Slc39a14, Pspc1, Smn1, Tbl1xr1, Nectin1, Rassf3, Ccng1, Gbp7,
Mab21l2, Tmem64, Pla1a, Nop58, Psd3, Rfc1, Arid4b, Depdc5, Nr0b2, Fitm2, Extl1, Nufip1, Stat3, Trub1, Slc20a1, Ldaf1, Homer1, Siral2, Gnat1, Nt5e, Eif2b3, Slc7a2, Hspa13, Bet1l, Ttc8,
St3gal6, Mbnl2, S100a9, Glyctk, Fyb1, C5h8orf34, Myo1b, Sec22b, Aif1, Cxcl10, Serpina7, Ccn2, Dipk2a, Tsen2, RBM12B1, CRXOS, Veph1, LOC500013, Slc16a10, Rcan2, Cyb561d1, Invs, Rhob, Cklf, Ly86,
Hspb8, Asf1a, Lrrfip1, Olfml1, Hacl1, GM20498, Ssx2ip, Als2cl, Slc4a1, Vopp1, Por, Hmox1, Cirbp, Gadd45b, Slc12a7, Adipor2, Mettl15, Vegfa, Pla2g4a, Xiap, Pxmp4, Ppl, Cdk14, Pycard, Mturn,
Pabpc1l2a, Utp20, Ddx21, Islr, Rem1, Dact2, Lpcat3, Nol9, Cd5l, Thoc5, Kif21a, Got1, Tmem161b, Carhsp1, ZFP750, Map4k3

Set: 6hr nifedipine
